Over-Activated Microglia Acetaminophen Cognitive GSE137939 1
Homo sapiens, Enrichr library RNAseq Automatic GEO Signatures Human

Study: GSE137939
Set type: genes differentially expressed between conditions of a GEO RNA-seq study

Up-regulated or higher (250):
PRKAB1, PCBD2, PDLIM2, DENND3, PCID2, APOBEC3G, LRRC19, RPS6KA5, NBPF26, GPLD1, MGA, SHQ1, FBXO48, SULT1B1, CEACAM8, CNOT2, SLC7A2, ATL3, SORBS1, P2RX7, MAPKAPK5, RPAP2, NEDD4, CNN1, DPYD,
FRK, STYXL1, LRRC37A2, TINAGL1, SPATA13, TSC1, CEP152, RNF213, PIP4K2A, P2RX4, FLRT2, SKA1, TCF7, FSIP2, KLRK1, HNF1B, SAMHD1, CCDC144CP, ST8SIA1, TRABD2A, STMP1, NBPF9, TMEM212, PIGR, FKBP5,
OFD1, AC019109.1, STK3, KPNA5, OR1AB1P, PLSCR1, KLHL2P1, OPRD1, SLC11A1, SHISAL2A, CHST14, ZNHIT1, CH507-9B2.9, SPP1, TMTC2, AGO3, MALT1, ZNF264, RALGAPA2, RHD, FCAR, GRAMD4P3, BCL6, HOOK2, NMNAT1,
EYS, PDGFRL, NPIPP1, WNT2B, RSKR, PSMG3, RANBP3L, POGZ, ZNF566, ATP1B2, DTNA, PLA2G2C, PCDH9, ATP11A, PCGF5, MAPKBP1, RFTN2, LDB3, E2F5, NSRP1P1, INTS8, DTX3L, AC016712.1, CFAP54, NTAN1,
MORC4, SPC24, RNASEH2B, AC005752.10, COLEC12, DNASE1L3, GABRE, TRIM38, ICE2, ABCC6, UQCRHL, TULP4, PDPR, TINCR, CRLF3, MTUS1, SCRG1, ASPSCR1, NOX4, KCNJ2, OXA1L, CDK18, EXOC8, TRPM4, NOTCH4,
GBP2, MR1, PARP9, CYP20A1, ZNF490, TOB2, FBXO15, TGIF1, CYB5R5, ADAM32, ITGA10, RP11-382D8.5, SLC25A45, CHST6, ZNF99, APOL6, FLCN, MGST1, CA5A, P3H3, NPIPA1, ATM, MRI1, C2orf81, RP11-451G4.2,
SLC2A10, LPIN3, TMTC4, ZNF7, NOPCHAP1, RP11-43P5.1, ACSM3, ZNF652, ZNF141, ALKBH6, POLE, CACNA1D, RP11-10O17.1, KIAA1328, SORBS3, PCDHGB8P, CASP6, PRKX, PAAF1, TRIM69, MIPOL1, CLMN, BSPRY, SHPRH, GEMIN2,
CH17-472G23.4, STPG1, ADAM29, RP5-961K14.2, ZNF233, TXNIP, PECAM1, MMS22L, ZNF410, ZNF121, MX1, PIGH, AMD1P4, POU2F3, CCDC169, MYH7B, FANCD2, NUCLEOLINP1, TNFAIP2, ALG10B, MRPS17P1, TMEM144, ERBIN, AC008132.13, MLANA,
THAP6, DIP2A, ITSN1, AP000769.1, AP1S3, BMPR1A, C2CD2, NUPR1, CIAO3, ACTR3B, GCNT3, TNFSF15, PLIN3, AMER2, TEX10, TBC1D8B, SNIP1, VDR, KLK11, HDHD3, LRP2, HSPA2, C2CD3, TRIM72, RP11-583F2.1,
PEDS1, SNX29P2, MTPAP, SOD2, MVP, IRF1, CHAF1B, ASTN2, ZNF546, ADAT2, COX11, AQP4, MCF2L2, ESRP2, DFFB, POLN, MXI1, RP11-358L22.2, HLA-V, LDLRAP1, PHACTR4, NBPF14, ZNF285, CDC20B, TPCN2

Down-regulated or lower (250):
ACOT7, ACTR3, AGAP2, ALDOA, ALKBH7, ANXA6, AP2B1, APEX1, APLP2, APMAP, ARL14EP, ARPC4, ATG9A, ATP1B1, ATP5MC3, ATP5MG, ATP5MK, ATP6V0B, ATP6V0C, ATP6V0E2, ATP6V1G2-DDX39B, ATXN10, B4GAT1, BAIAP3, BEX1,
BEX2, BEX3, BEX5, BP-21201H5.1, C11orf58, C1QL3, CA11, CADM3, CALM2, CALM3, CAMKV, CAPNS1, CBX3, CBX6, CCNQ, CD63, CDHR2, CDK5R1, CDKN2D, CHD5, CHMP4B, CHN1, CHST1, CIRBP, CLSTN1,
CLTB, CNTNAP2, COX20, COX4I1, COX5A, COX5B, COX6A1, COX6B1, COX6C, COX7A2, COX7C, COX8A, COXFA4, CPLX2, CRH, CRYM, CST3, CTSF, CUTA, DCAF11, DCTN1, DCTN2, DDTL, DDX1, DEAF1,
DENND6B, DGCR6, DGKZ, DLD, DLG3, DNAJA2, DNAJC5, DNM1L, DOK6, DPCD, DRC5, DYNLL2, EFNB2, EID1, ELOB, ENC1, ENO2, ENY2, ERICH3, FAAP20, FAM32A, FBXL16, FDX2, FEZF2, FHOD3,
FIBP, FRG1HP, FSCN3, GABRA3, GADD45GIP1, GAPDH, GCC1, GNG3, GTF2F1, H4C3, HAGH, HINT1, HMOX2, HNRNPA3P6, HPCA, IDH3A, ITM2C, JMJD8, KCNAB1, KCNN1, KCTD4, KHK, KIFAP3, LINGO1, LMBRD2,
LYNX1, MAP7D2, MBD3, MEGF8, MOAP1, MRFAP1L1, MT-ATP8, MT-CO1, MT-CO3, MT-ND2, MT-ND3, MT-ND4L, MT-ND6, MTCH1, NCS1, NDUFA2, NDUFA3, NDUFA5, NDUFB1, NDUFB4, NDUFB9, NDUFC2, NEDD8, NEFL, NFU1,
NNAT, NRN1, NSMF, OCIAD1, PANK2, PARK7, PCSK2, PDZD4, PET100, PET117, PFDN4, PFKM, PGAM1, PHF24, PI4KA, PINK1, PPCS, PPIA, PPME1, PPP1R1A, PPP1R1B, PPP1R37, PSMD14, PSMD8, PYGB,
RAB11A, RAB15, RAB6B, RBX1, RIMKLA, RNASEH2C, RP11-822E23.6, RPL23AP42, RPL29, RPL7, RPS21, RSPH9, RTN4, SEZ6L2, SLC17A7, SLC22A17, SLC23A2, SLC25A6, SLC8A2, SMIM10L2A, SMKR1, SNAP25, SNORC, SPCS2, SPINT2,
SST, STARD7, STAU2, STK16, STMN2, SULT4A1, SUPT4H1, SVOP, SYNPO, SYT5, TCEAL1, TCEAL5, TLE1, TLE5, TMEM120A, TMEM130, TMEM59L, TMX4, TOLLIP, TOMM7, TPI1, TRAP1, TRAPPC2L, TSPAN7, TSR2,
TTC3P1, TUBA1A, TUBA4A, TUBB, TUBB2A, TUBB3, TUBG2, TUFM, UBE2S, UBE2V2, UBXN6, UCHL1, UQCR11, UQCRB, UQCRH, UQCRQ, UTP11, VDAC1, VPS51, WDR74, YKT6, YWHAH, ZC3H15, ZMAT2, ZNF428
